Organism: Homo sapiens
Source: Harmonizome dataset LINCS L1000 CMAP Signatures of Differentially Expressed Genes for Small Molecules
Set type: small molecule perturbation
Association: gene-small molecule associations by differential expression of gene following small molecule perturbation
Measurement: gene expression by L1000 assay

Increased expression (47):
AKR1B10, TDP2, IGHD, TXNRD1, HMOX1, IGF2BP3, HPSE, 1060P11.3, FTH1, KYNU, CES1, GADD45A, IGHM, PCK1, CD163, MIR22HG, MMP9, SQSTM1, ACOT13, CA1, SLC7A11, CD55, ABCB6, S100A9, AKR1C2,
ASAP2, P3H2, ABHD4, NQO1, EPHX1, GCLM, EPAS1, H1-2, HBD, PIR, STC1, ADM, AKR1C1, MCUR1, ATF3, S100A8, TMBIM1, FOSL1, AKR1C3, DEFA4, CTSL, TPM4

Decreased expression (27):
CLDN18, LY6E, SPARC, UBE2C, EZH2, HSPA8, IFITM2, MUC1, IFITM3, CASP2, LIG1, NFIB, ATP6V0E2, TUBA1A, PAN2, TCFL5, ABLIM1, TOP2A, PLEKHB1, PFKL, SUV39H1, CX3CR1, POLE2, EVL, TGFBR2,
CDK1, NHERF1

Gene set: BRD-K74797618_-666_MCF7_24.0_h_10.0_um
